Organism: Homo sapiens
Source: Harmonizome dataset Tahoe Therapeutics Tahoe 100M Perturbation Atlas
Set type: drug perturbation
Association: gene-drug perturbation associations by differential expression of gene following drug perturbation
Measurement: gene expression by RNA-seq

Increased expression (100):
- HSP90AA1 (heat shock protein 90 alpha family class A member 1)
- POTEF (POTE ankyrin domain family member F)
- FTL (ferritin light chain)
- HSP90AB1 (heat shock protein 90 alpha family class B member 1)
- ZFP36L1 (ZFP36 like 1 zinc finger CCCH-type)
- GAPDH (glyceraldehyde-3-phosphate dehydrogenase)
- ITGA2 (integrin subunit alpha 2)
- RACK1 (receptor for activated C kinase 1)
- ALCAM (activated leukocyte cell adhesion molecule)
- RPS3 (ribosomal protein S3)
- IFI27 (interferon alpha inducible protein 27)
- APLP2 (amyloid beta precursor like protein 2)
- ARRDC3 (arrestin domain containing 3)
- RPS12 (ribosomal protein S12)
- BHLHE40 (basic helix-loop-helix family member e40)
- LOC102724023 (glutamine amidotransferase class 1 domain containing 3B)
- EEF2 (eukaryotic translation elongation factor 2)
- TMBIM6 (transmembrane BAX inhibitor motif containing 6)
- RPS6 (ribosomal protein S6)
- BRD2 (bromodomain containing 2)
- MT2A (metallothionein 2A)
- CALM1 (calmodulin 1)
- GPBP1 (GC-rich promoter binding protein 1)
- TNFAIP3 (TNF alpha induced protein 3)
- IFI6 (interferon alpha inducible protein 6)
- RPS2 (ribosomal protein S2)
- EGR1 (early growth response 1)
- GBE1 (1,4-alpha-glucan branching enzyme 1)
- RPS8 (ribosomal protein S8)
- TXNIP (thioredoxin interacting protein)
- NFKBIA (NFKB inhibitor alpha)
- VMP1 (vacuole membrane protein 1)
- RPS17 (ribosomal protein S17)
- PRRC2C (proline rich coiled-coil 2C)
- RBM25 (RNA binding motif protein 25)
- NR3C1 (nuclear receptor subfamily 3 group C member 1)
- NFKB1 (nuclear factor kappa B subunit 1)
- EIF1 (eukaryotic translation initiation factor 1)
- SGMS2 (sphingomyelin synthase 2)
- CBX3 (chromobox 3)
- AREG (amphiregulin)
- MACC1 (MET transcriptional regulator MACC1)
- RPLP0 (ribosomal protein lateral stalk subunit P0)
- IFITM3 (interferon induced transmembrane protein 3)
- DSTN (destrin, actin depolymerizing factor)
- TXNRD1 (thioredoxin reductase 1)
- HSPD1 (heat shock protein family D (Hsp60) member 1)
- GPX4 (glutathione peroxidase 4)
- RPS19 (ribosomal protein S19)
- RPL37 (ribosomal protein L37)
- RPLP2 (ribosomal protein lateral stalk subunit P2)
- RPL9 (ribosomal protein L9)
- CLDN4 (claudin 4)
- DCBLD2 (discoidin, CUB and LCCL domain containing 2)
- G0S2 (G0/G1 switch 2)
- FOS (Fos proto-oncogene, AP-1 transcription factor subunit)
- EEF1G (eukaryotic translation elongation factor 1 gamma)
- RPL12 (ribosomal protein L12)
- RPL37A (ribosomal protein L37a)
- ISG15 (ISG15 ubiquitin like modifier)
- GPRC5A (G protein-coupled receptor class C group 5 member A)
- RPL18 (ribosomal protein L18)
- ENO1 (enolase 1)
- IFIT2 (interferon induced protein with tetratricopeptide repeats 2)
- NEDD4L (NEDD4 like E3 ubiquitin protein ligase)
- CALM2 (calmodulin 2)
- BNIP3L (BCL2 interacting protein 3 like)
- ELF3 (E74 like ETS transcription factor 3)
- RPS14 (ribosomal protein S14)
- ATP2B4 (ATPase plasma membrane Ca2+ transporting 4)
- IFI44L (interferon induced protein 44 like)
- CXCL8 (C-X-C motif chemokine ligand 8)
- PABPC1 (poly(A) binding protein cytoplasmic 1)
- TPI1 (triosephosphate isomerase 1)
- MBNL1 (muscleblind like splicing regulator 1)
- TACSTD2 (tumor associated calcium signal transducer 2)
- SON (SON DNA and RNA binding protein)
- TUBB4B (tubulin beta 4B class IVb)
- PLP2 (proteolipid protein 2)
- YWHAG (tyrosine 3-monooxygenase/tryptophan 5-monooxygenase activation protein gamma)
- EIF4G1 (eukaryotic translation initiation factor 4 gamma 1)
- EIF3A (eukaryotic translation initiation factor 3 subunit A)
- PCBP2 (poly(rC) binding protein 2)
- LDHB (lactate dehydrogenase B)
- HERC5 (HECT and RLD domain containing E3 ubiquitin protein ligase 5)
- ARIH1 (ariadne RBR E3 ubiquitin protein ligase 1)
- UQCRB (ubiquinol-cytochrome c reductase binding protein)
- COX6C (cytochrome c oxidase subunit 6C)
- GRAMD2B (GRAM domain containing 2B)
- KTN1 (kinectin 1)
- HNRNPDL (heterogeneous nuclear ribonucleoprotein D like)
- RPL30 (ribosomal protein L30)
- RPL5 (ribosomal protein L5)
- ATP5F1E (ATP synthase F1 subunit epsilon)
- SACK1A (scaffolding CK1 anchoring protein A)
- PLOD2 (procollagen-lysine,2-oxoglutarate 5-dioxygenase 2)
- SRRM1 (serine and arginine repetitive matrix 1)
- TJP1 (tight junction protein 1)
- SCFD1 (sec1 family domain containing 1)
- DUSP6 (dual specificity phosphatase 6)

Decreased expression (100):
- FN1 (fibronectin 1)
- HSPA5 (heat shock protein family A (Hsp70) member 5)
- AHNAK (AHNAK nucleoprotein)
- PTMA (prothymosin alpha)
- HSP90B1 (heat shock protein 90 beta family member 1)
- GRB10 (growth factor receptor bound protein 10)
- LPP (LIM domain containing preferred translocation partner in lipoma)
- FNDC3B (fibronectin type III domain containing 3B)
- ACTG1 (actin gamma 1)
- ERO1A (endoplasmic reticulum oxidoreductase 1 alpha)
- CANX (calnexin)
- LIMCH1 (LIM and calponin homology domains 1)
- TM4SF1 (transmembrane 4 L six family member 1)
- FBXO32 (F-box protein 32)
- PGK1 (phosphoglycerate kinase 1)
- PLEC (plectin)
- KDM3A (lysine demethylase 3A)
- TPT1 (tumor protein, translationally-controlled 1)
- WSB1 (WD repeat and SOCS box containing 1)
- LAMC2 (laminin subunit gamma 2)
- RBPJ (recombination signal binding protein for immunoglobulin kappa J region)
- ANXA2 (annexin A2)
- PTK2 (protein tyrosine kinase 2)
- RBM39 (RNA binding motif protein 39)
- YWHAZ (tyrosine 3-monooxygenase/tryptophan 5-monooxygenase activation protein zeta)
- GFPT1 (glutamine--fructose-6-phosphate transaminase 1)
- MYH9 (myosin heavy chain 9)
- TMEM123 (transmembrane protein 123)
- MDM2 (MDM2 proto-oncogene)
- ERRFI1 (ERBB receptor feedback inhibitor 1)
- FLNB (filamin B)
- CCND1 (cyclin D1)
- TSC22D2 (TSC22 domain family member 2)
- MARCHF6 (membrane associated ring-CH-type finger 6)
- RAB1A (RAB1A, member RAS oncogene family)
- IQGAP1 (IQ motif containing GTPase activating protein 1)
- ASPH (aspartate beta-hydroxylase)
- NPEPPS (aminopeptidase puromycin sensitive)
- IGFBP3 (insulin like growth factor binding protein 3)
- UBR5 (ubiquitin protein ligase E3 component n-recognin 5)
- UBE2H (ubiquitin conjugating enzyme E2 H)
- GNB1 (G protein subunit beta 1)
- ZFAND3 (zinc finger AN1-type containing 3)
- FUT8 (fucosyltransferase 8)
- STRN3 (striatin 3)
- ELL2 (elongation factor for RNA polymerase II 2)
- MSI2 (musashi RNA binding protein 2)
- TRIO (trio Rho guanine nucleotide exchange factor)
- KRT8 (keratin 8)
- NDRG1 (N-myc downstream regulated 1)
- S100A10 (S100 calcium binding protein A10)
- SAMD4A (sterile alpha motif domain containing 4A)
- SLC5A3 (solute carrier family 5 member 3)
- ARID4B (AT-rich interaction domain 4B)
- DYNC1H1 (dynein cytoplasmic 1 heavy chain 1)
- CD2AP (CD2 associated protein)
- DSG2 (desmoglein 2)
- FBXO34 (F-box protein 34)
- NAV2 (neuron navigator 2)
- STAU1 (staufen double-stranded RNA binding protein 1)
- SMURF2 (SMAD specific E3 ubiquitin protein ligase 2)
- CDC50A (cell division cycle 50 P4-ATPase accessory subunit A)
- SPAG9 (sperm associated antigen 9)
- MBOAT2 (membrane bound glycerophospholipid O-acyltransferase 2)
- OGA (O-GlcNAcase)
- KDM5B (lysine demethylase 5B)
- ZNF207 (zinc finger protein 207)
- RHOA (ras homolog family member A)
- NAMPT (nicotinamide phosphoribosyltransferase)
- HUWE1 (HECT, UBA and WWE domain containing E3 ubiquitin protein ligase 1)
- OSBPL3 (oxysterol binding protein like 3)
- ZNF217 (zinc finger protein 217)
- HDLBP (high density lipoprotein binding protein)
- RAI14 (retinoic acid induced 14)
- CALR (calreticulin)
- F3 (coagulation factor III, tissue factor)
- PARD3 (par-3 family cell polarity regulator)
- TPM4 (tropomyosin 4)
- MACF1 (microtubule actin crosslinking factor 1)
- DYRK1A (dual specificity tyrosine phosphorylation regulated kinase 1A)
- KRT18 (keratin 18)
- RCOR1 (REST corepressor 1)
- CTSD (cathepsin D)
- LAMB3 (laminin subunit beta 3)
- CTSB (cathepsin B)
- CTBP2 (C-terminal binding protein 2)
- COPB2 (coat protein complex I subunit beta 2)
- NT5C2 (5'-nucleotidase, cytosolic II)
- MICAL3 (microtubule associated monooxygenase, calponin and LIM domain containing 3)
- SPTBN1 (spectrin beta, non-erythrocytic 1)
- ABCA1 (ATP binding cassette subfamily A member 1)
- PICALM (phosphatidylinositol binding clathrin assembly protein)
- PJA2 (praja ring finger ubiquitin ligase 2)
- CAB39 (calcium binding protein 39)
- ERBIN (erbb2 interacting protein)
- HIF1A (hypoxia inducible factor 1 subunit alpha)
- IRF6 (interferon regulatory factor 6)
- MCU (mitochondrial calcium uniporter)
- STAG2 (STAG2 cohesin complex component)
- TEAD1 (TEA domain transcription factor 1)

Gene set: Tomivosertib_NCI-H2347
Tomivosertib perturbation in NCI-H2347 cell line (Tahoe Therapeutics)
